Gene list: CPC006 MDST8 6H-bx-795-10.0
Species: Homo sapiens
Database: Enrichr library LINCS L1000 Chem Pert
Set type: genes differentially expressed after treatment with a drug or compound
Resource: https://clue.io/

Up-regulated or higher (83):
ADGRE5, CD40, EP300, GOLGB1, ERBIN, NUP98, ATF1, CASKIN2, TBL1Y, IFT122, EPB41L2, RHPN1-AS1, CCNF, ITM2B, HSD17B12, CLDN7, BCL10, KDELR3, CD164, PKIG, KCNJ9, P2RY14, CAB39, ATG4A, SYK,
KLK10, ADRB3, DHRS7, P2RY2, CD81, ARHGEF6, KRT33A, JMJD7, ASAH1, ANKRD12, NR3C2, NTRK2, CARMIL1, FBXL6, KDELR2, TLK1, BCKDK, CHN2, ALCAM, RAP1GAP, DPT, TESK1, CDH6, ADH5, ETF1,
FAM53B, TMEM267, NTS, NOP14-AS1, EHD1, CNPY2, HEMK1, DLEC1, KDM6A, IDH3A, IGF1R, EID1, ALDH18A1, PTPN21, NVL, EN1, KIF18B, KCNK7, HSPA13, KLK2, POU3F2, HNRNPH3, CRY2, PLP2, RAB11B,
RBCK1, ARID5B, ISG20, CFH, SYNE2, COCH, ADCY2, CLN3

Down-regulated or lower (38):
ADRA1A, AP2S1, AP3S2, APOF, ARHGAP12, ARPC2, ARSD, ASCC3, ATXN7L1, BRD3OS, CCDC33, CCL18, CD4, COL4A3, CTAG2, DKK3, DPP6, FPGS, FZR1, HLTF, HOMER2, HTATSF1, IFNA2, IKBKE, LCK,
LOC100507009, LONP2, MACF1, MSH6, NALF2, NR4A2, PPP2R5D, PTMA, SCP2, SMC4, TAPBPL, THAP12, ZKSCAN5
